Organism: Homo sapiens
Source: CM4AI KOLF21J CRISPRi Gene Perturbation Atlas, Harmonizome

Up-regulated genes (262):
KRT17, DIS3L, HAVCR1, R3HDML, PPOX, KCNK9, MAST3, NKX6-3, LMX1B, ETV2, FRRS1L, CFAP74, SLC25A34, GAS2L2, COPZ2, CNTD1, CYP4F12, GOLGA6A, RUFY3, POU2AF1, USP26, LCNL1, RAPGEF4, NECAB2, NMUR1,
PHF24, CCN3, BTBD16, RSPH4A, SUN3, ATP1A2, PRRT4, LMO1, PPP1R27, ZSCAN22, LGSN, CBLIF, H2BW1, ADGRE3, SULT1A3, ARHGAP29, HUWE1, MPL, IL33, RHOQ, IGFL3, PSMA8, RFPL2, RAB7B, MAGEC3,
ZNF611, GFRA2, GPR35, MLC1, RPL26, ATP5PD, RUNX1, ATM, SMIM28, LSR, NPR1, SLC22A6, MYO16, CCDC148, ATP5MGL, NXPH4, DNAJB7, IP6K3, CA10, TBX18, NDST4, NUGGC, TEKT5, APOA2, CD48,
ADSS1, HS3ST6, DERPC, ADAM18, SPI1, ADAM20, BYSL, SLC39A10, FAM186B, EIF4E, TIGIT, CA5B, RGPD4, LBHD1, SLC36A4, DGAT2L6, IDUA, HCRTR1, ANXA8, BCAR1, SLC17A6, TXLNB, EPO, LSMEM1, KRT3,
ART4, CSNK1G2, CAD, HTR1B, EAPP, HTATSF1, NMUR2, COX6A2, EPHA4, ALDH3B1, MCC, LMAN2, DDX39A, FOXQ1, FLOT2, HSD17B13, KIAA1328, SLC52A3, CXCR6, CCDC74B, SUSD2, ORAI2, UGT2B7, TAS2R10, SAMD5,
TEX38, GPR55, CNGB3, PDE6A, CLDN2, TXNIP, ICAM5, VRK3, FANCA, NOTCH2NLR, HRG, RPAP1, IFT70A, CCDC27, TTC22, RGS11, TOMM70, AQP7, EVPL, HIC1, LRRC56, LGALS12, MARCO, GOLGA8R, CALHM2,
DEFB131B, NRN1, CRHR1, NICN1, SPAM1, ZNF416, GPATCH4, CHI3L2, TRPV6, NDUFA3, S100Z, CELSR1, NEU4, LY6G5B, CPLX2, RAPH1, FOLR2, POF1B, GRM6, NR4A3, EBF2, CCDC170, UBQLNL, CELA3A, MICAL3,
PARVG, OR5B2, FEZ1, WDR18, GATA5, GPRC5D, SOS2, FOLR1, SYTL1, H4C6, EIF3J, BAG4, IL18R1, OR2B6, ARPP21, CATSPERG, TMEM132B, ZNF322, TSSK4, PEX10, TNR, C12orf42, FOXI2, MAGEA4, SLC26A4,
SIRPG, LTB, FOXC1, EEF1G, SERPINA11, HBE1, GOLGA6C, HEATR4, CD300A, HFM1, PKP1, FSTL5, RELN, ZMAT1, TLR8, PCYT1B, NPB, PTP4A1, CMBL, COL15A1, STKLD1, CDC37, PTN, IL19, PAX6,
PRB4, XPR1, EPHA5, GLYATL1B, ABCA13, LY96, INPP5B, POU2F3, LTBP1, TAS1R1, OR4D1, CDH22, NFAM1, PCDHA3, SH3GL3, USP17L2, CRYGN, NKX6-1, HLX, SLC22A13, OR1C1, STAG3, NLRP14, LYNX1, GLIPR1L2,
FGF9, RGL2, HAMP, SH2D3C, TBC1D28, DPH1, DRC5, OR7C1, NUP133, CD3E, NDUFC1, GTF2A1L

Silenced gene: NCKAP1
